Organism: Homo sapiens
Source: Harmonizome dataset LINCS L1000 CMAP Signatures of Differentially Expressed Genes for Small Molecules
Set type: small molecule perturbation
Association: gene-small molecule associations by differential expression of gene following small molecule perturbation
Measurement: gene expression by L1000 assay

Increased expression (122):
1060P11.3, AARS1, ACSL1, ASNS, ATF3, ATF4, AZGP1, BAZ2B, BHLHE40, BRD2, BTG1, CA12, CADM1, CCNG2, CDK19, CERS6, CES1, CHAC1, CHRDL1, CPB1, CXCR4, CYP1B1, CYP51A1, DCLK1, DDIT3,
DDIT4, DEPP1, DHCR24, DHCR7, DIXDC1, DUSP1, DUSP4, DUSP5, ERBB2, ERBB4, FADS1, FADS2, FASN, FDFT1, FMO3, FOXO3, FZD7, GADD45B, GOLGB1, H1-2, H2AC6, H2BC12, H2BC12L, H2BC5, HBP1,
HERPUD1, HES1, HLA-DQA1, HMGCR, HMGCS1, IER3, IL6, INSIG1, JUN, JUND, KCNE4, KDM3A, KLF6, KLHL24, KRT15, LDLR, MAGED2, MGP, MINDY1, MLPH, MSMO1, MYC, NAMPT, NEU1, NFIL3,
NFKBIA, NPC1, NRIP1, NUPR1, OSBPL10, PCK2, PHLDA1, PLAAT4, PLK2, PLPP2, PNRC1, PPP1R15A, QPCT, RAP1GAP, RHOB, RRP8, RYBP, SAT1, SCD, SCYL3, SH3BP4, SHTN1, SIK1, SIK3, SINHCAF,
SLC3A2, SLC7A11, SOX4, SPARC, SQLE, SREBF1, TBC1D9, TGIF1, TIMP1, TIPARP, TLK2, TNC, TNFAIP6, TRIB1, TRIB3, TSC22D1, TSC22D3, TSKU, VCAN, VEGFA, WFDC2, ZNF217

Decreased expression (40):
AGT, AHNAK2, ATP5MJ, B3GNT1, CALM1, CDC25A, CDC42, CLTB, DKK1, DUOX2, FABP1, FABP5, FERMT1, GBP1, HHEX, HIGD1A, HPGD, HSPA1A, ID1, ID3, MAT2A, MIR22HG, MXRA7, NOP16, PEX11A,
PKIA, PLAC8, PSCA, SKP1, SKP2, SLC26A3, SLC39A4, SLIRP, SPINK1, TRIAP1, TSEN2, TUBB4B, UBE2N, USP46, WFS1

Set: BRD-A18763547_-666_MCF7_6.0_h_10.0_um
